Organism: Homo sapiens
Source: Harmonizome dataset LINCS L1000 CMAP Signatures of Differentially Expressed Genes for Small Molecules
Set type: small molecule perturbation
Association: gene-small molecule associations by differential expression of gene following small molecule perturbation
Measurement: gene expression by L1000 assay

Increased expression (45):
1060P11.3, ADM, AKR1C1, AKR1C2, AKR1C3, ALOX5, ASNS, CALML4, CHN1, CLGN, COL11A1, CX3CR1, DDIT4, DOK5, EPS8, GADD45B, GBE1, GCLM, GSDMB, H2BC8, HBB, HLA-DQA1, HMOX1, HSPA1A, HSPA6,
HSPH1, IGFBP5, LCN2, LEF1, LGR5, MAP1B, MFAP5, MKNK1, MS4A1, NQO1, NT5E, RUBCNL, S100A8, S100A9, SCG5, SULF1, TRIM2, TXNL4B, VEGFA, WNT5A

Decreased expression (23):
TGM2, TM4SF1, LPL, SERPINB3, TFPI, AQP3, SFN, RRBP1, FABP5, SLC39A6, MAP7, POSTN, WWTR1, GNA15, ACTG2, SRPX, HPGD, TCTA, SESN1, KRT14, HOPX, TGFB1, PDZD2

Gene list: BRD-A18411371_2-[(chloroacetyl)(3-chlorophenyl)amino]-N-cyclohexyl-2-(4-methoxyphenyl)acetamide_MCF7_6.0_h_10.0_um
